Set: ctnnb1_19652203_myeloma_lof_human_gpl570_gds3578
Species: Homo sapiens
Database: Harmonizome dataset GEO Signatures of Differentially Expressed Genes for Transcription Factor Perturbations
Study: GDS3578
Link: http://www.ncbi.nlm.nih.gov/geo/query/acc.cgi?acc=GDS3578
Set type: transcription factor perturbation
Association: gene-transcription factor associations by differential expression of gene following perturbation of transcription factor
Measurement: gene expression by microarray

Increased expression (1637):
KPNA2 ADA2 MALAT1 CCL3L3 KLF6 TUBB SYTL1 PARPBP FOXO3 HMGB1 HERPUD1 TUBA1B RRM2 DHFR YPEL5 CLEC7A SGSH ASS1 EIF1 HSPA8 HDGF GAPDH ASPM TMT1A PPP1R15A
HNRNPA2B1 STMN1 BCAN EVI2A HLA-G H3-3B PA2G4P4 HOMER3 PTP4A3 SAT1 RGS1 TRPM8 PARP8 RCC1 TOMM22 MKI67 TUBA1C FDFT1 MR1 GTPBP2 MDM4 DNASE2 CHAC1 MCM4 CDK1
ALDOA CYP2R1 SBDSP1 B2M DNAJC2 BTF3 EDEM1 YWHAE TCEA1 VPS37B IRF2BP2 SLC38A2 SFN CACYBP TMC8 PPP2R5B TRMT5 HLA-E CCDC71L ASNS CBLN2 ORC1 SPC25 FCRLA KLF2
DAZAP1 CDCA3 PHYKPL TUBB4B CALM2 TPX2 PRKCB ATAD2 IL10RA TMPRSS6 RANGAP1 NAMPT SCAMP5 H1-10 TSC22D3 BIRC5 HSP90AA1 CD28 ATP5MG ACOT7 WDR4 HNRNPD PSAT1 LOC494150 LRRC45
BFSP2 IRAG1 SLC7A11 HSPH1 SNRPA1 ACTG1 APOBEC3B DUSP5 ALYREF IL4I1 DEPTOR GINS2 RAB30 SNRPG LEF1 HSPE1 TUBB3 NOL3 ANKRD28 TNPO2 NUCKS1 BTF3P11 CTCFL CEBPB PHYHIPL
CCNB1 TXN NEAT1 SRSF1 TUBA3C TUBA3D GOLGA8B KLF4 POLE3 PBXIP1 DUT MIS18A CENPF HMGA1 VCY1B FKBP5 PPIC TPI1 IGHV3-23 NECAP2 PIP5KL1 FIGN TPT1 UBALD2 CCL5
NCF2 TNRC6B INHBC ZBP1 EXOSC4 HMGN2 SACK1D IRF7 BMAL2 GSDMC FLNA CREBRF MPDU1 ITGB7 SESN2 TSEN15 RAB11FIP1 INPP4A LYN PBK TMC6 MAF ID3 ECHDC1 ZMAT3
RACGAP1 ARF1 GINS1 CALM3 CENPW RALGPS1 ALG3 YBEY DNAJC10 ARL6IP5 CD74 RPS27L PTBP1 HYOU1 PAQR6 EIF4A2 VDAC3 CCDC50 ZBTB38 LY86 CALM1 CCT4 MTDH ASF1B GSPT1
SOD1 SLC43A1 COX20 XPO4 HSPA5 CDCA8 RUBCN RAD51 STAT2 CSAD ANXA5 RHOB PCBP2 CTSS BANF1 PATL2 FOXO3B PGAM1 SCARB2 CPNE5 LY9 KIFC1 SYNCRIP SPCS1 METTL21A
MELK CCNA2 MIA2 TMPO IZUMO4 KNL1 SVIP CCNL2 GNS CCNF INTS12 CSRNP1 TCF19 ZWILCH PARP14 SRPRA HNRNPA3 NUSAP1 NF2 CD82 SLC18B1 TENT5A HNRNPR TARDBP SUB1
VDAC1 SNHG32 CCNI STN1 C18orf32 HSP90B1 FANCI TIPARP IL15 FEN1 RAB26 FCRL5 ISG20 ATF4 UHRF1 LEFTY2 ESPL1 CAPN3 ATP11C SLC1A5 SGO2 KIF11 DUSP22 ZFAND5 JUN
ZFP36L1 TACC3 MVK CIRBP BUB1B SRSF2 SF3B3 PRNP TIMM50 GRN ACTB APOL6 EPB41L4A-AS1 QSER1 CFL1 CTSB MIX23 CKAP2L BUB1 CEACAM21 FKBP4 IRS2 CD44 MST1 JUND
YARS1 SRSF3 DDIT3 MCL1 KDM5B CEP152 PTMA LAMTOR3 NDC1 HMGB2 KRT74 TPM3 BEX2 SARS1 KLHL24 ST3GAL2 DUSP6 TTK EED CFLAR SLC38A10 PLK4 NDE1 ATP6AP1 TCF3
SETD7 SECISBP2 STK4 NCAPG TRAPPC6A ANKRD13C-DT SNRNP40 CGRRF1 KIF15 CRELD2 MTURN SELENOM CTSO SRSF7 ZNF91 E2F8 AP2S1 CD63 COQ10B TCF4 ATP5MC1 HSD17B14 GLMN PLPP5 CDCA2
TRA2B SAP30 CREB3L2 GAS6 FTH1 VEGFA SLC7A1 NCAPG2 SERBP1 RPL9 PA2G4 MIR1244-2 ZFAND3 CYP4V2 SUV39H1 CENPA SEMA4B FANCG UNC93B1 THOC6 OSTC HLA-F P4HB NOP58 MCM5
SLIRP CST3 TROAP ACTR3 P2RX1 GADD45A HNRNPL CYSLTR1 KIF23 AQP3 HAUS7 TUT7 RAN TRIB3 IL6ST HLA-C HNRNPH2 GOLGA8A GADD45B PRXL2A MARS1 TMSB15A ACLY ENAM HNRNPC
PDGFA ATP5MJ ZDHHC13 PIK3C3 HIVEP2 RPS3 MIA3 CHEK1 LSM6 TP53INP2 PRRC2C WARS1 FAM114A1 TXNDC5 ARLN AURKB ASAH1 SELPLG BTF3P13 BRI3BP CCR1 WNT4 ADISSP IRF1 GAS5
GPCPD1 PNLIP HLA-DMA CARS1 PARK7 AGPAT1 AKAP1 PNPLA2 STAP2 ZNF580 CPM PAG1 NXPE3 TIMM21 BCDIN3D-AS1 DDOST MYLIP ZFYVE28 FBXO5 NOLC1 PHF19 HSPD1 RBM8A IGHA2 EEF1E1
ACAT2 IDH2 SLC25A5 TFDP1 SLC25A10 CUL7 SH2D3C MYB SLC16A1 DHCR24 CHORDC1 SNRNP25 DTNBP1 CXXC4 NSD2 BBC3 PIM1 PARD3 AFG2A SAPCD2 NMRK1 FARSB RAB37 YWHAQ NUP205
DENND1B DNAJA1 ALPK1 REEP1 LOC283045 SEMA4A POC1A XPOT IRF9 SLC9A9 ECE2 ORC6 KIF20A RPL10L BCL2L11 BLTP1 MAP6D1 PTPN6 TMEM134 NIFK HLA-A ME2 BLM HLA-J EXOSC3
FEM1B TRAF1 TBC1D9B MRPL20 CDCA5 LOC100289098 YPEL3 DPH7 CEP85 HLA-B C1QBP MAP2K5 CHCHD3 LINC00623 PSMD14 PGK1 TDO2 HRH4 DONSON SPATS2 SCNN1B MCM8 SYNE2 ORMDL1 HSP90AB1
DLGAP5 NFE2L1 DRAM2 EIF4A1 NUDC CHPT1 PYM1 PTP4A1 RPL15 TMCC1 HEMGN ASB2 CCNQ DKK2 ATP5MC3 RSF1 HBP1 BCL2 SP100 TMEM175 SRSF10 SEC22C RUMY1 RHBDD1 SLC25A42
HSF4 BCCIP RASAL2 H2AZ2 RBBP6 EIF4G1 TMEM97 STRAP HACD3 ERN1 IGHV3-48 UBR1 RRP1B NOP16 ALKBH5 CCNL1 MRPS12 ANKRD6 TTLL3 UMPS DDX11 CANX RNF187 CASKIN2 LOC644794
PSAP PARP10 HES6 SLC35A2 LSM5 BUB3 ZNF107 DDAH2 SLC25A1 APEX1 ORAI3 ADAM23 BOLA3 ZNF652 LDHC PSMB2 PIR WDR26 RLIM MBP HNRNPA1P33 ILKAP PPM1G SRP14 SAMD12
SELENOS NUP188 SSR1 MCM7 LRRFIP1 GALNT10 TMEM42 RBCK1 FASN SKP1 RPS10P7 SH3GLB2 HNRNPA1 STRBP SEPHS1 H4C11 UFM1 IDI1 SPINK2 TMEM50A LMAN1 LOC100506098 CEBPG STIP1 SGPP1
ALG8 APOH HLA-DRB4 TCL1B CD79A GCN1 NOTCH2NLA ERLEC1 RPS12 EXO1 LINC00673 FBXO33 ZNG1A ARHGAP25 RRP15 LIX1L SNRPE UBXN11 SYK S100A7 PANK2 DCLRE1C UBE2NL TRIM27 IL16
SQSTM1 CCPG1 PCMTD1 COX5A KRT10 KIF14 PSME3 TRADD TUBGCP4 ERCC1 TIMM23 TGFBR2 ABHD14B RGS16 TRIB1 RTN2 ATL3 OTUD1 CITED2 TMEM9 BCL2L12 TTLL1 OGT TPM4 ATAD3A
MORF4L1 DDX10 CDKN3 KRCC1 MAFF PPARA USP5 KIF21B MICOS10 NCLN PRKAG2 PTTG1 PTPRF FAM193B GAS2 EML2 LY96 PRPS2 MRPL18 PAM MAZ BRI3 TANK TBCB APBB3
NHP2 ZBTB10 TP53INP1 PSMA1 NDUFB6 NEK2 BBS9 WBP11 ATP6V1G1 RAB24 IMMP1L ERH ARHGAP4 CD302 PCYOX1 PTPA STK24 NEIL3 ACYP1 OGG1 IRF5 EVL TMEM63A E2F2 LYAR
GIMAP8 KCNN3 HNRNPU TRAF5 NEK1 FER AHSA2P MAP2K2 SH3KBP1 GLCCI1 SNRPB SSBP1 ARHGAP18 RNASEL CEP63 PNOC PRR11 TXNDC15 CCDC120 OAS1 NDUFS6 POU2F2 IL17RA EME1 FCGR2C
ARL6IP6 CASR LPXN EIF3J-DT CCT7 RPL24 GPR107 NPC2 RBX1 GOLGA8H SEC61B MIR124-2HG RAB11FIP2 PHF20 PTTG3P SSR3 EIF2S3 MAP3K8 DEMA1 LSM2 UFD1 CNST ISG20L2 DYNC2I2 IFRD2
OS9 PCED1A TOMM5 LAMA3 SLC19A1 UNC13C SELENOK LSG1 MARCKS GPN1 IQSEC1 CENPS CRY2 GLT8D1 KPNB1 METTL23 LIN9 FNIP2 PSMD2 APBA3 DTL PFAS GOSR2 H2AX IRAG2
CEP55 MSH6 RASA3 DCTPP1 URM1 ZNF207 MRPS10 DEPDC1B H2AZ1 TRAF3IP3 HNRNPM SEC11A CCT3 UBE2J1 OSER1-DT NDUFA12 EXT1 CNOT4 GTSE1 MEI1 LOC202181 SULF2 UQCC2 KIF20B MAP3K5
SCARF2 BAG1 MAP1LC3B CDC5L TMSB4XP8 PHB1 OIP5 STARD5 HMGB3P1 TAF5 DNAJC9 DUS3L PRKD3 KRT12 MAP3K1 PSMG2 CNNM3 RAD1 GINS3 CCDC34 UBE2T CDK14 CSE1L RSL24D1 ZNF318
RNF4 TRIM10 HNRNPK PAPOLG OR1J4 FLJ45482 TMPO-AS1 EXOC4 GLYR1 BCKDHB JPT1 FLAD1 SLC44A1 LAMA5 MYO1C ANTXR2 AARS2 MTFR2 ZPR1P1 IARS1 GLUL AP2A1 AREG RAB10 ANP32E
GZF1 CACNB3 MAGOH ANXA2 FBL EIF2A MYBBP1A ALOX15 TUBGCP6 SEC31B KLHL6 TFRC PHLDA1 PIF1 PRSS23 MCM10 PRIM2 TEX19 CENPE GOLGA6L9 PNN DDX17 RILPL2 CRIP1 MARCHF6
NCF4 POLI NCOA2 BNIP3L UBE2H CNOT2 RIMKLA RAD51C LEPROT WHRN PTPN2 ACTN4 HMMR AAMDC MND1 ENO1 CACNA1G SLC38A5 NACC1 PLCG2 H3P6 HEATR1 BOP1 PDS5B UTP11
MIAT MAN2A1 TXNDC17 SPTSSA TMEM43 COX6A1 KANSL1-AS1 PRKDC NUF2 RUSF1 MAGI2 PCP4 WDR5 TTC38 NR4A1 ACSS2 ZSCAN30 KIF18B HMGCS1 SCYL3 LONP1 XRCC4 POLE4 INSR CENPN
SNF8 CDC25A FLI1 LOC100287704 JMY DSCC1 ABHD2 DAZAP2 STIL LRRC59 FTL KARS1 LAMP3 VPS35 RAC2 FAAP20 TIMM10 SERPINE2 ATP6V0D1 PARM1 EML3 DNHD1 HNRNPA1P10 ATP5PD ZNF493
IQGAP1 PRRC2A SLC38A1 WWOX ITM2C XPC MRPL9 MYO5B TMEM183BP IRAK4 PEG10 LOC389834 KNSTRN SUMO2 LOC100129550 MTLN EBP CLASRP MLLT6 EIF3J RAP2A PIGK FKBPL CTNNA2 SYNJ2BP
SHCBP1 MDM2 SHMT2 TEDC2 LOC148413 PITPNA-AS1 EVI2B ANKRA2 FAM89B LOC100506895 FAM107B RAB15 OTUD5 EIF4E2 GPAT2 PHRF1 SLC25A6 UTP25 ETS1 ARID5B FAM234B HYKK TOMM20 DCUN1D5 TRGV5
AHI1 MST1L ODF2 RPL3 U2AF1L4 MCAT RGS14 CRIPAK RREB1 B4GALT3 LOC728554 GTF3C6 PPP2R5D CARINH SNX25 FIG4 GDPD1 CENPM PAK1 CYFIP2 RPL10 CMSS1 RETSAT GPATCH4 VPS13B
COXFA4 DNAJC3 PNRC1 RBM28 NME4 LINC00667 UVSSA ALDH1L2 HSPA4 ADAM28 CYP51A1 FTH1P5 LOC649330 TNIP1 GTF3A TRABD MBD3 U2SURP RPS2 CASP6 ARSA SAC3D1 KDELR2 MRPS15 FAM162A
SETBP1 NOP56 CALU NUB1 CORO1A URB1-DT RTCB PNO1 LRATD2 CENPU LOC100131043 RAD18 RPL37 COA6 ANKRD37 PATL1 HDAC8 CDC42SE1 NOPCHAP1 SAAL1 TSLIG3B TOX2 TUBA4B RRP7A DLEU2L
DDX39B ZNF117 RHOBTB3 NUP210 TTC32 ST6GALNAC2 PDSS1 CD320 LSM14A CEP135 SORT1 DIAPH1 NIBAN1 MKNK2 NOL11 MROH1 EML4 C12orf43 PDHB LOC727820 CAND1 ZDHHC20 NACA2 GOLGA4 SEL1L3
UBC PCDH1 RBMX BRD3 ADPGK UFC1 RASGRP3 MRPS28 NEU1 POLR2L MAK16 LOC283070 TMED9 COX5B SNRPD2 CD40 ANXA9 SHFL MZB1 KDELR3 GPT2 BCS1L NTRK3 GLRX2 KLHDC7B
HYPK BRCA1 FUS MALSU1 PFN2 DEF8 LINC00312 SENP3 H3C11 XRCC5 OAZ1 CNOT9 TAP2 NCOR2 TRAF7 LOC100507281 SSNA1 ZC3H6 NEO1 NDUFB4 TAPBP TLR4 IRS1 ATP6V0A1 LOC100287497
EWSR1 GALNT2 RIPOR1 SLC2A11 RAD54L ID2B G2E3 LTB4R ATF2 TBL2 NPM1 ELOVL5 EGR1 NDUFB2 GMNN RNF32 HMGB3 PIH2 PDCD4 PRC1 DCAF13 MIS18BP1 ARHGAP24 SLC67A1 NUP58
ECT2 OR13C4 POP4 NPLOC4 POLR2F TPRG1L MIR17HG TMEM126A LINC00173 RBM23 STX17 TCEAL2 UBB GPRC5D WDR31 TKT PLIN2 MRPL58 GALK2 GATAD2A UBE2D3 STX7 RBBP4 CISD3 MAU2
ELP6 LYST CAPN15 TREX1 PODN SGCB PDCD5 CSTF3 BMF TAF6L ZNF440 TRIM9 MRPL47 LOC100131564 MRPL11 IFI44L HSPA4L AK3 FUBP1 UTP4 UBAP2 UCHL5 TRAF4 TMEM167B POLR3K
LMNB2 NAA15 LRR1 ANAPC16 PPM1K PRDM1 VPS50 CALCOCO2 MRTO4 RFWD3 KLF13 SMIM14 TMPRSS15 NFKBIZ ELK3 TONSL HMGN4 LAMC1 TBC1D10B DST SIK1 ASAP3 FCMR SIAH2 FOXN3
ILF3 ODF2L CCNDBP1 DR1 N4BP2L1 LPIN1 FYN CRP IGFLR1 TTC9C IGHV4-31 PSME3IP1 CAMLG SCD CXXC5 SMAD3 CCNE1 RHOH POLR2D PNPLA8 GAB2 PALS2 CELF3 SFPQ LSM12
AKAP17A COL4A4 COQ10A ATP13A5 LYRM1 KIF18A OXA1L HLA-DPA1 SF1 LOC728026 ATPAF1 BHLHE41 ZNF292 TBC1D9 TTYH2 TAF10 DHTKD1 ZDHHC2 MRPL4 PELI1 ATF3 CCL4 SF3A3 DUSP1 PPP2R1B
SPRED1 HMGN5 NAA20 PALD1 SCFD2 CCNB1IP1 PHLDB1 MTHFD2 EIF4B PSMD11 B4GALT7 KHDRBS3 ERBIN ALDH6A1 MRPL12 HELZ2 MEX3D EPC1 FER1L4 WWC3 BRCC3 CNTROB NRBF2 ZNF511 FBRSL1
SERPINI1 CREM TPRKB NORAD SKA2 CYLC1 UBTF SINHCAF DPP7 MARCHF9 MRPS23 SKAP1 CPNE7 FICD LDOC1 MFHAS1 TMA7 SCARNA17 LOC728730 CNIH4 VRK1 LOC349160 CCDC180 MSN CYB5D2
SYVN1 RPS6KB2 GCLM UBE2QL1 PGM3 KIAA1143 PSG9 HAUS1 UNC45A UNGP2 CEP43 UCK2 SYDE1 ZSWIM8 WDR3 IGF2BP2 TMTC1 CBX7 TMEM167A COX7B2 BARD1 CLPB CYP3A4 DIAPH3 SRP72
MRPL21 GPR157 SPATA7 VIPR1 PSMD4 BUD23 PDE7A ITGAE PELP1 B3GALNT2 PDCL3P4 HOPX PPAN-P2RY11 CHAC2 GRB2 CRAT WDR76 IPO4 NUP62 PTGES2 ZNF763 GRINA UBE2W INTS9 RAB12
RUVBL2 RER1 SP3 CPEB4 DNAJC4 WDR90 OXLD1 RPL13A CDV3 N4BP2L2 MGC27345 POLE2 PSIP1 SKP2 COL6A1 NRAD1 PPP1R15B GPR108 TMBIM6 SNURF RPS6KA2 MATR3 LIPJ GARS1 ULK3
GEMIN4 GABARAP TPGS2 NLE1 ESCO2 MBNL2 LINC00869 SAR1B MAP2 PRELID1 MRE11 SLAMF7 DNAJC27 MRPS18C VASH2 MESD GOLM2 CCDC91 SEC62 HSD17B1 ZMIZ2 NPM3 OBSL1 RNASET2 PILRB
ODAPH CCNE2 POLR1B IQSEC3 SLC1A4 AKTIP RAB27A NIF3L1 CASP2 GART NUCB1 USP34 SEPTIN7 ARC SH2D2A LOC283713 TMEM126B TRIM51 CELF2 USP28 ATG3 ANKRD40 FBXO32 TUBA1A SULT1A4
MRPL32 TNPO3 ASB13 ARPC5L MXRA7 DAPK2 ZFP42 H2BC12 NAV1 NUDT5 TIMM8A LAMP5 SULF1 RPS27A CHD7 SPEN-AS1 SMC4 KCND3 FNDC3B DHX34 TAF4B RRAGD TSR1 C15orf61 MBTPS2
RCOR3 PEX39 NUP85 FAM131A KLF1 CCDC28A CALHM2 RAB35 HSD17B8 CLSTN3 MRPL37 PRKAR2B C11orf96 POLR1C PPCDC IGF2BP3 UBE2Q1 POM121C SKA3 JPT2 EFHB EXOSC10 DPP3 NABP2 SUN2
WHAMM RPH3AL MCMBP TMEM14C ASB3 PSMB7 SCD5 LIN7C ANAPC13 MED13L RNPS1 ANAPC11 ZNF783 ALDOB TMEFF1 NLRP7 PLPBP GGACT XRCC6 PCDHB18P TMX1 SMA4 DNAJB11 TDG DDX3X
PUM3 IPO5 GM2A HBEGF NCF1C ASPH CELSR1 DIDO1 TUBE1 TACC1 TNK1 NOG PDE12 UBE2D4 TNFRSF10B ADCY1 DBF4B SPRR2G MAP2K7 ACAD9 PLA2G15 DYNLL1 MAP9 PRDM2 RBM17
DCTD GOLGA2 ZNF821 SFMBT1 BMP8B TK2 CC2D1A MAML2 FBXL20 GHITM LOC642852 ARMCX3 LXN CASTOR1 IFI6 PARVB TRIM22 GLRX3 CACNG5 MAGOHB TMEM70 CRIPT ZNF274 MACROH2A1 FAM170B-AS1
DLEU2 ARHGDIA NAP1L1 MAPK15 SLC16A9 GAPDHP62 ZCCHC7 GLRA2 NOM1 UBE2L3 PLEKHA7 CCDC92
